BRD-K28296557_Akt inhibitor IV_TYKNU_6.0_h_10.0_um
Homo sapiens, Harmonizome dataset LINCS L1000 CMAP Signatures of Differentially Expressed Genes for Small Molecules

Set type: small molecule perturbation
Association: gene-small molecule associations by differential expression of gene following small molecule perturbation
Measurement: gene expression by L1000 assay

Increased expression (103):
- IFI6 (interferon alpha inducible protein 6)
- CAST (calpastatin)
- OAS1 (2'-5'-oligoadenylate synthetase 1)
- CNOT4 (CCR4-NOT transcription complex subunit 4)
- RRAGD (Ras related GTP binding D)
- GAS1 (growth arrest specific 1)
- PKM (pyruvate kinase M1/2)
- NFKBIA (NFKB inhibitor alpha)
- IFRD1 (interferon related developmental regulator 1)
- NR1D2 (nuclear receptor subfamily 1 group D member 2)
- BHLHE41 (basic helix-loop-helix family member e41)
- IFI44 (interferon induced protein 44)
- PHLDA1 (pleckstrin homology like domain family A member 1)
- HLA-DQA1 (major histocompatibility complex, class II, DQ alpha 1)
- JUN (Jun proto-oncogene, AP-1 transcription factor subunit)
- KLF2 (KLF transcription factor 2)
- KCTD12 (potassium channel tetramerization domain containing 12)
- SRRM2 (serine/arginine repetitive matrix 2)
- CCN1 (cellular communication network factor 1)
- DNAJB4 (DnaJ heat shock protein family (Hsp40) member B4)
- KRT7 (keratin 7)
- HSPA6 (heat shock protein family A (Hsp70) member 6)
- RSAD2 (radical S-adenosyl methionine domain containing 2)
- OAS2 (2'-5'-oligoadenylate synthetase 2)
- PODXL (podocalyxin like)
- SLC75A1 (solute carrier family 75 member 1)
- SELL (selectin L)
- ATF3 (activating transcription factor 3)
- CRISP3 (cysteine rich secretory protein 3)
- TMEM255A (transmembrane protein 255A)
- EGR1 (early growth response 1)
- PER1 (period circadian regulator 1)
- FOLR1 (folate receptor alpha)
- BEX1 (brain expressed X-linked 1)
- OAS3 (2'-5'-oligoadenylate synthetase 3)
- CAPG (capping actin protein, gelsolin like)
- RNASE3 (ribonuclease A family member 3)
- NR3C1 (nuclear receptor subfamily 3 group C member 1)
- CHGB (chromogranin B)
- ZNF586 (zinc finger protein 586)
- JUND (JunD proto-oncogene, AP-1 transcription factor subunit)
- VAMP8 (vesicle associated membrane protein 8)
- 1060P11.3
- CSGALNACT1 (chondroitin sulfate N-acetylgalactosaminyltransferase 1)
- HMOX1 (heme oxygenase 1)
- ISG15 (ISG15 ubiquitin like modifier)
- MCL1 (MCL1 apoptosis regulator, BCL2 family member)
- HSPH1 (heat shock protein family H (Hsp110) member 1)
- MX1 (MX dynamin like GTPase 1)
- CITED2 (Cbp/p300 interacting transactivator with ED-rich tail 2)
- ZNF91 (zinc finger protein 91)
- LGALS3 (galectin 3)
- EGR3 (early growth response 3)
- IFI27 (interferon alpha inducible protein 27)
- CSRP1 (cysteine and glycine rich protein 1)
- IER2 (immediate early response 2)
- EIF4A1 (eukaryotic translation initiation factor 4A1)
- SRSF7 (serine and arginine rich splicing factor 7)
- GDF15 (growth differentiation factor 15)
- DDIT4 (DNA damage inducible transcript 4)
- JUNB (JunB proto-oncogene, AP-1 transcription factor subunit)
- RNF167 (ring finger protein 167)
- IFIH1 (interferon induced with helicase C domain 1)
- STX1A (syntaxin 1A)
- KLF4 (KLF transcription factor 4)
- L1CAM (L1 cell adhesion molecule)
- PSCA (prostate stem cell antigen)
- SFRP4 (secreted frizzled related protein 4)
- MKRN1 (makorin ring finger protein 1)
- HSPA1A (heat shock protein family A (Hsp70) member 1A)
- FOSB (FosB proto-oncogene, AP-1 transcription factor subunit)
- MT1HL1 (metallothionein 1H like 1)
- SPATS2L (spermatogenesis associated serine rich 2 like)
- MT1E (metallothionein 1E)
- BBOX1 (gamma-butyrobetaine hydroxylase 1)
- IFI44L (interferon induced protein 44 like)
- CYP1B1 (cytochrome P450 family 1 subfamily B member 1)
- PCOLCE2 (procollagen C-endopeptidase enhancer 2)
- SRC (SRC proto-oncogene, non-receptor tyrosine kinase)
- RNASE2 (ribonuclease A family member 2)
- IFIT3 (interferon induced protein with tetratricopeptide repeats 3)
- H2BC5 (H2B clustered histone 5)
- IFIT1 (interferon induced protein with tetratricopeptide repeats 1)
- GPM6B (glycoprotein M6B)
- GPRC5A (G protein-coupled receptor class C group 5 member A)
- HERC6 (HECT and RLD domain containing E3 ubiquitin protein ligase family member 6)
- GADD45B (growth arrest and DNA damage inducible beta)
- HERC5 (HECT and RLD domain containing E3 ubiquitin protein ligase 5)
- BST2 (bone marrow stromal cell antigen 2)
- DNAJB1 (DnaJ heat shock protein family (Hsp40) member B1)
- MX2 (MX dynamin like GTPase 2)
- H1-2 (H1.2 linker histone, cluster member)
- MT1G (metallothionein 1G)
- KRT81 (keratin 81)
- NR4A1 (nuclear receptor subfamily 4 group A member 1)
- PITX1 (paired like homeodomain 1)
- CDKN2C (cyclin dependent kinase inhibitor 2C)
- NR4A2 (nuclear receptor subfamily 4 group A member 2)
- PPP1R15A (protein phosphatase 1 regulatory subunit 15A)
- UGDH (UDP-glucose 6-dehydrogenase)
- MT1F (metallothionein 1F)
- MAMLD1 (mastermind like domain containing 1)
- H2BC8 (H2B clustered histone 8)

Decreased expression (56):
- P3H2 (prolyl 3-hydroxylase 2)
- NTS (neurotensin)
- ADAM9 (ADAM metallopeptidase domain 9)
- COL1A1 (collagen type I alpha 1 chain)
- COL4A1 (collagen type IV alpha 1 chain)
- OSBPL8 (oxysterol binding protein like 8)
- PRKX (protein kinase cAMP-dependent X-linked catalytic subunit)
- COL4A5 (collagen type IV alpha 5 chain)
- AKR1C3 (aldo-keto reductase family 1 member C3)
- B4GALT5 (beta-1,4-galactosyltransferase 5)
- ASPH (aspartate beta-hydroxylase)
- PRKAR2B (protein kinase cAMP-dependent type II regulatory subunit beta)
- IFNGR1 (interferon gamma receptor 1)
- BACH2 (BACH transcriptional regulator 2)
- ATP13A3 (ATPase 13A3)
- CA2 (carbonic anhydrase 2)
- CUL5 (cullin 5)
- CHST2 (carbohydrate sulfotransferase 2)
- ENPP2 (ectonucleotide pyrophosphatase/phosphodiesterase 2)
- TCF4 (transcription factor 4)
- SLC7A11 (solute carrier family 7 member 11)
- HACD3 (3-hydroxyacyl-CoA dehydratase 3)
- CALML3 (calmodulin like 3)
- MAGEA3 (MAGE family member A3)
- PTPRE (protein tyrosine phosphatase receptor type E)
- GALNT6 (polypeptide N-acetylgalactosaminyltransferase 6)
- VCAN (versican)
- WSB2 (WD repeat and SOCS box containing 2)
- PAFAH1B1 (platelet activating factor acetylhydrolase 1b regulatory subunit 1)
- PLCB1 (phospholipase C beta 1)
- CA12 (carbonic anhydrase 12)
- CCND2 (cyclin D2)
- MAGED1 (MAGE family member D1)
- MTSS1 (MTSS I-BAR domain containing 1)
- F2RL1 (F2R like trypsin receptor 1)
- CEP43 (centrosomal protein 43)
- COL1A2 (collagen type I alpha 2 chain)
- IMPA2 (inositol monophosphatase 2)
- NQO1 (NAD(P)H quinone dehydrogenase 1)
- DICER1 (dicer 1, ribonuclease III)
- GCLC (glutamate-cysteine ligase catalytic subunit)
- SOD2 (superoxide dismutase 2)
- AUTS2 (activator of transcription and developmental regulator AUTS2)
- TXNL4B (thioredoxin like 4B)
- MPZL2 (myelin protein zero like 2)
- VSNL1 (visinin like 1)
- IER3 (immediate early response 3)
- CPNE3 (copine 3)
- PRKCB (protein kinase C beta)
- SLC7A6 (solute carrier family 7 member 6)
- SELENOP (selenoprotein P)
- CEMIP (cell migration inducing hyaluronidase 1)
- RGS5 (regulator of G protein signaling 5)
- IL1R2 (interleukin 1 receptor type 2)
- GLUL (glutamate-ammonia ligase)
- MAN1A1 (mannosidase alpha class 1A member 1)
